Organism: Homo sapiens
Source: Enrichr library TF Perturbations Followed by Expression
Set type: genes differentially expressed after knockdown, knockout, mutation or overexpression of the named gene
Resource: http://www.ncbi.nlm.nih.gov/geo/

Up-regulated or higher (65):
- AHSP (alpha hemoglobin stabilizing protein)
- ANK1 (ankyrin 1)
- ARRDC2 (arrestin domain containing 2)
- BSG (basigin (Ok blood group))
- CCNI (cyclin I)
- CPEB4 (cytoplasmic polyadenylation element binding protein 4)
- CREG1 (cellular repressor of E1A stimulated genes 1)
- CSF2RB (colony stimulating factor 2 receptor subunit beta)
- DCAF12 (DDB1 and CUL4 associated factor 12)
- DDX17 (DEAD-box helicase 17)
- DMTN (dematin actin binding protein)
- EIF2AK2 (eukaryotic translation initiation factor 2 alpha kinase 2)
- EIF5 (eukaryotic translation initiation factor 5)
- FECH (ferrochelatase)
- FHDC1 (FH2 domain containing 1)
- FOXO3 (forkhead box O3)
- GPX1 (glutathione peroxidase 1)
- GSPT1 (G1 to S phase transition 1)
- GYPC (glycophorin C (Gerbich blood group))
- H4C3 (H4 clustered histone 3)
- HBA1 (hemoglobin subunit alpha 1)
- HBA2 (hemoglobin subunit alpha 2)
- HBE1 (hemoglobin subunit epsilon 1)
- HBG1 (hemoglobin subunit gamma 1)
- HBZ (hemoglobin subunit zeta)
- HDGF (heparin binding growth factor)
- ITM2B (integral membrane protein 2B)
- KAT7 (lysine acetyltransferase 7)
- KLF1 (KLF transcription factor 1)
- LARP1 (La ribonucleoprotein 1, translational regulator)
- MAP2K3 (mitogen-activated protein kinase kinase 3)
- MIMS2 (mitochondrial inner membrane structural 2)
- MINPP1 (multiple inositol-polyphosphate phosphatase 1)
- MKRN1 (makorin ring finger protein 1)
- NATD1 (N-acetyltransferase domain containing 1)
- NUDT4 (nudix hydrolase 4)
- OAZ1 (ornithine decarboxylase antizyme 1)
- PABPC1 (poly(A) binding protein cytoplasmic 1)
- PFN1 (profilin 1)
- PHOSPHO1 (phosphoethanolamine/phosphocholine phosphatase 1)
- RB1CC1 (RB1 inducible coiled-coil 1)
- RBM38 (RNA binding motif protein 38)
- RPS2 (ribosomal protein S2)
- RTN3 (reticulon 3)
- RUNDC3A (RUN domain containing 3A)
- SACK1A (scaffolding CK1 anchoring protein A)
- SIAH2 (siah E3 ubiquitin protein ligase 2)
- SLC1A5 (solute carrier family 1 member 5)
- SLC25A37 (solute carrier family 25 member 37)
- SLC25A39 (solute carrier family 25 member 39)
- SLC2A1 (solute carrier family 2 member 1)
- SLC7A5 (solute carrier family 7 member 5)
- SMIM29 (small integral membrane protein 29)
- SON (SON DNA and RNA binding protein)
- TAL1 (TAL bHLH transcription factor 1, erythroid differentiation factor)
- TMCC2 (transmembrane and coiled-coil domain family 2)
- TPSAB1 (tryptase alpha/beta 1)
- TPT1 (tumor protein, translationally-controlled 1)
- TRIM58 (tripartite motif containing 58)
- UBE2H (ubiquitin conjugating enzyme E2 H)
- VIM (vimentin)
- WDR26 (WD repeat domain 26)
- WNK1 (WNK lysine deficient protein kinase 1)
- YBX1 (Y-box binding protein 1)
- ZFAND5 (zinc finger AN1-type containing 5)

Down-regulated or lower (535):
AARS1 ABHD4 ACO2 ACP5 ACSL4 ACTB ACTG1 ACTR2 ACTR3 ADGRE2 AEN AHNAK AKR1A1 AKR1B1 ALAS1 ALAS2 ALDOA ALOX5AP ANAPC5 ANP32E ANXA1 ANXA2 ANXA4 ANXA5 ANXA7
AP2M1 APOBEC3C ARF1 ARF4 ARHGAP1 ARHGAP18 ARHGDIB ARL4A ARL6IP1 ARL6IP5 ARPC1B ARPC3 ARPC5 ASAH1 ATP5F1A ATP5F1B ATP5F1C ATP5F1E ATP5MC2 ATP5PB ATP6V0B ATP6V0D1 ATP6V0E1 ATP6V1A ATP6V1B2
ATP6V1E1 ATP6V1F ATP6V1G1 AZIN1 B2M B4GALT3 BCAP31 BHLHE40 BLVRA BNIP3L BRD2 BROX BTK BTN2A2 BUB3 BZW1 C3AR1 CA2 CALM2 CALR CALU CANX CAP1 CAPG CAPZA1
CAPZA2 CAT CAVIN2 CBX5 CCT3 CCT5 CCT7 CCT8 CD164 CD37 CD44 CD46 CD52 CD53 CD59 CD63 CD68 CD69 CD74 CD82 CD84 CD9 CDC42 CFL1 CHD2
CKS2 CLCN3 CLDN11 CLDND1 CLIC1 CLU CNBP CNIH1 CNPPD1 COPA COPB1 COPB2 CORO1C COX4I1 COX6A1 CPA4 CPPED1 CS CSDE1 CTNNA1 CTSA CTSB CTSC CTTN CUTA
CYSTM1 DAD1 DAXX DAZAP2 DCAF8 DDB1 DDB2 DDIT3 DDOST DDX3X DDX5 DLD DNAJA1 DNAJB1 DNAJC8 DROSHA DUSP14 DYNLL1 ECH1 EEF1A1 EEF1G EGR1 EIF1 EIF2S3 EIF3D
EIF3I EIF3L EIF4A2 EIF4E EIF4G2 ELOB EMC3 EMP3 ENO1 ENPP3 ERCC3 ERMAP EZR F11R FAU FAXDC2 FCER1A FOS FOXP1 FTH1 FTL FXYD5 G3BP1 GABARAP GAPDH
GBA1 GCSAML GDI2 GET3 GHITM GLMP GLUL GM2A GNL2 GPBP1 GPNMB GRN H3-3B HADHA HADHB HBB HBD HBG2 HBP1 HBS1L HCLS1 HECA HEMGN HEXA HIGD1A
HLA-E HMBS HMGB1 HMOX1 HNRNPA1 HNRNPA2B1 HNRNPC HNRNPF HNRNPH1 HNRNPH2 HNRNPK HPGD HPGDS HSP90AA1 HSP90AB1 HSP90B1 HSPA1A HSPA1B HSPA5 HSPA8 HSPD1 IARS1 ID2 IDH1 IFI27
IFI30 IFIT3 IL2RG IL3RA IL9R ILF2 ILK IST1 KCNN4 KIT KPNA2 LAPTM4A LAPTM5 LDHA LDHB LEO1 LGALS1 LIMS1 LITAF LRRC75A LXN LYZ M6PR MAGED2 MAPK1IP1L
MAPRE1 MARCHF6 MAT2B MATR3 MBNL1 MBNL2 MCM5 MCRS1 MDH1 MDM2 MORF4L1 MORF4L2 MPO MRPS6 MSN MT-ATP6 MT-ATP8 MT-CO1 MT-CO2 MT-CO3 MT-CYB MT-ND2 MT-ND4 MT-ND5 MT1X
MT2A MTHFD1 MTHFD2 MTRNR2L1 MTRNR2L12 MTRNR2L8 MYL12A MYL12B MYL6 NACA NAT8 NCF4 NCKAP1L NCOA3 NCOA4 NCSTN NDFIP2 NDRG2 NDUFB9 NDUFS2 NFKBIA NONO NOP56 NPC2 NPM1
NRBP1 NUCLEOLIN NUMB NUTF2 NXF1 OAT OGFOD1 OPTN OR8G3 OSER1 OST4 OTUB1 PAFAH1B2 PAPSS1 PARP4 PCMT1 PDCD4 PDLIM5 PFDN5 PGD PGK1 PHACTR1 PHPT1 PIGT PIP4K2A
PKM PLCG2 PLD3 PLEKHB2 PLIN2 PLP2 POLR1G PPIA PPIB PPM1H PPP2R1A PPT1 PRDX1 PRDX2 PRDX3 PRKAR1A PRMT2 PRR13 PSMA2 PSMB1 PSMB3 PSMB4 PSMB5 PSMC2 PSMC4
PSMD1 PSMD4 PSME1 PTGS1 PTMA PTPN6 PTPRC PXMP2 RAB7B RAC2 RACGAP1 RACK1 RALB RAN RBM3 RBM39 RBM8A RBMX REEP5 RHAG RHOA RHOC RHOH RIOK3 RPL12
RPL13A RPL14 RPL15 RPL18A RPL19 RPL21 RPL23 RPL23A RPL27 RPL29 RPL3 RPL31 RPL32 RPL34 RPL35 RPL4 RPL41 RPL5 RPL7 RPL8 RPL9 RPLP0 RPLP1 RPN1 RPN2
RPS11 RPS13 RPS14 RPS18 RPS19 RPS20 RPS25 RPS26 RPS27 RPS27A RPS27L RPS28 RPS3 RPS3A RPS4X RPS5 RPS6 RPS7 RSAD2 RSU1 RTCB S100A11 S100A4 S100A6 SAMSN1
SARNP SARS2 SCAMP2 SCGB1D1 SDCBP SEC24C SEC31A SELENOK SELENOT SELENOW SELPLG SEPTIN6 SEPTIN7 SERF2 SERINC1 SERINC3 SET SF3B1 SF3B2 SGK1 SH3BGRL SH3BGRL3 SIGLEC6 SKP1 SLC22A5
SLC25A5 SLC25A6 SLC2A3 SLC40A1 SLC43A3 SLC48A1 SLC4A1 SLCO2B1 SNAP23 SOD1 SPCS1 SPCS2 SRGN SRP14 SRSF3 SRSF5 SRSF6 SRSF7 SSR2 SSR4 ST13 STMN1 STOM STRIP2 STT3A
SUMF2 SUMO2 TAGLN2 TALDO1 TAX1BP1 TAX1BP3 TBPL1 TCP1 TESPA1 TFRC THRAP3 TIMP1 TMBIM1 TMBIM6 TMED10 TMEM14C TMEM59 TMSB10 TMSB4X TOX4 TPI1 TPM3 TPP1 TPSB2 TPSD1
TRAFD1 TRAK2 TRPV2 TSC1 TSC22D1 TSPO TTYH2 TUBA1A TUBA1B TUBA1C TUBA4A TUBB2A TXLNA TXNIP UBA52 UBB UBC UBE2B UBE2L6 UBE2V1 UBR4 UCP2 UROD USP15 VAMP8
VMP1 VPS35 VWA5A WARS1 XRCC5 XRCC6 YPEL5 YWHAE YWHAZ ZNF207

Set: U2AF1 OE BFUE HUMAN GSE94153 RNASEQ
Study: GSE94153
